# Aramite

Organism: Homo sapiens
Source: Enrichr library LINCS L1000 Chem Pert Consensus Sigs
Set type: genes differentially expressed after treatment with a drug or compound
Resource: https://maayanlab.cloud/sigcom-lincs/#/Download

Up-regulated or higher (245):
ACAA1, ACKR3, ACSL1, ACSL3, ACTB, ADAT1, ADGRE5, ADGRL2, ADH5, AHNAK2, ALCAM, ALOX15B, ALOX5, ANKRD11, ANXA3, APBB2, APLP2, AQP4, AREL1, ARHGEF10, BANK1, BCL2A1, BHLHE41, BMP2, BMP7,
C2CD5, CA12, CA2, CASP10, CCL18, CCN2, CD163, CD200, CD40, CDA, CDC20, CDC42EP4, CDCA4, CDKN2C, CEACAM5, CHI3L1, CHN1, CHST15, CIAO3, CKAP4, CLCA2, CLEC11A, CNDP2, COL7A1, CRK,
CRYBG1, CSF2RB, CTSE, CTSG, CTSH, CXCL14, CXCL2, CXCL3, CXCL5, CXCL9, DCPH1, DDX39A, DEGS1, DLC1, DNAJB6, DRAM1, DZANK1, EDEM1, EFNB2, EGLN3, EIF5, EPHX2, ERAP2, ESR1, FAM120A,
FAM13A, FBP1, FBXW7, FKBP1B, FLRT3, GALNT2, GALNT6, GLG1, GLIPR1, GLUL, GPER1, GREB1, GREM1, GSDME, GSTT1, HBB, HLA-DQA1, HMGB2, HSPA6, IARS2, ID1, ID3, IFI30, IL13RA2, IL32,
INAVA, INHBA, INPP5A, ITGA4, IVNS1ABP, JADE2, JAM3, JCHAIN, KCNJ16, KIF20A, KRT17, KRT7, LAMB3, LAMC2, LAMP5, LAP3, LARGE1, LCP1, LDLR, LPAR2, LRRFIP1, LSM5, LTF, LY75, LYZ,
MAOA, MAOB, MAP4K4, MARCKS, MARCKSL1, MARCO, MATN2, MGLL, MKNK2, MLLT11, MME, MMP10, MMP28, MMP7, MMP9, MOXD1, MS4A1, MSMO1, MYBPC1, MZB1, NEDD9, NES, NKX2-1, NLGN4X, NLRP2,
NOSIP, NPL, NRIP3, NTRK2, NVL, OSBPL10, OSR2, P3H2, PARP2, PCDH9, PCNA, PDZK1, PDZK1IP1, PGC, PGD, PLAC8, PLAT, PLEKHM1, PLIN2, PMEPA1, PNKP, PODXL, POU2AF1, PPBP, PRKACB,
PRKAR2B, RAB31, RAD23B, RAPGEF2, RASSF2, RBBP8, RBM47, RBP1, REEP1, RELB, RETREG1, RFWD3, RGCC, RHOH, RIMS3, RNF19B, RRM2, RRS1, RUFY3, S100A12, S100A8, SCD, SCG5, SCGB1D2, SCGB2A2,
SEC62, SEMA4A, SERHL2, SERPINA1, SERPINB9, SFRP1, SFTPA2, SFTPD, SLC16A1, SLC1A1, SLC24A3, SLC2A1, SLC35D1, SLC39A6, SLC39A8, SLC4A4, SLC6A8, SOBP, SOCS1, SOD2, SSBP2, ST6GALNAC2, STAG3, SWAP70, TCL1A,
TFF1, TGFA, THOC2, TKT, TLE4, TLR2, TMEM131L, TMEM176B, TMEM45A, TNFSF10, TSPAN7, TUBB2B, UBQLN2, UBR4, UCP2, UGT2B28, VDAC1, VNN1, WEE1, ZNF721

Down-regulated or lower (247):
ABCG1 ACSL5 ADAM28 ADAMTS1 ADH1B AGPAT2 AKR1C3 AKT3 ANGPT1 ARHGEF3 ASXL2 ATP5F1C ATP6V1F ATP6V1G1 B4GALT5 BASP1 BPIFA1 BTG3 C2CD2 CACNA1A CALHM2 CAP2 CASP7 CAST CCN3
CCND2 CCR2 CCR5 CD2 CD302 CD4 CDC42EP1 CDKN2A CEACAM1 CEBPB CEBPG CES1 CFB CFD CHCHD2 CHGB CHMP2B CHRDL1 CISD1 COL18A1 COL21A1 COL2A1 COL5A1 COL5A2 COL9A3
CP CRABP2 CSK CSNK1A1 CX3CR1 CXADR CXCL12 CYBA CYCS CYP1A1 CYP3A5 DAB2 DAPK1 DEPP1 DHRS2 DHX32 DKK1 DNAJC6 DNPH1 EIF1AY EIF5A ELN ENC1 ENPP4 FAM107A
FAM171A1 FAR2 FCER1A FGFR3 FOXC1 FRMD4B FXYD5 GATA6 GLO1 GMPR GNG11 GPM6A GPX2 GSTA4 GZMB HAS1 HDGFL3 HERPUD1 HLA-DMA HLA-DMB HOXB2 HOXD1 HPGDS HS3ST1 HSD17B11
HTRA1 ICOS IFI44 IFI44L IFNG IGFBP4 IL2RB INPP4B INSM1 ITM2A JUNB JUP KLRB1 KRT18 KRT23 KRT81 LAPTM4B LGR4 LHFPL6 LILRA4 LSM8 LSP1 LTBP3 LXN MAL
MAMLD1 MBP MEIS2 MEST MGST2 MID1 MS4A6A MSMB MX1 MXI1 NCALD NDUFA6 NDUFA8 NEBL NECTIN3 NFATC4 NKX2-2 NOTCH1 NPDC1 NSMF NUAK1 NXN NYNRIN OBSL1 OCA2
OPTN P4HTM PAPSS2 PDGFD PDHX PDP1 PERP PFKL PHACTR2 PHLDA2 PIEZO2 PLAGL1 PLS3 PLSCR1 PLSCR4 PLXNB1 POLR2I PPOX PRKD3 PRR5 PTGDS PTGER4 PTPRG QPCT RAB11FIP1
RAD51C RARRES1 RBX1 RCAN2 REEP5 RGS1 RGS10 RPL35A RPP38 RTP4 S100A11 S100A4 S100A6 S100A7 SCD5 SERPINE2 SGCE SH3BP4 SHROOM2 SLC16A6 SLC26A2 SLC27A2 SLC2A3 SNAI2 SNAP25
SNCG SOD1 SOX9 SPINK1 SPRY1 ST18 STEAP1 STK39 STXBP6 SUSD4 SYT17 TBC1D8 TCFL5 TDO2 TFPI TGFBI TGFBR2 TGFBR3 TGM2 THBS2 TIAM1 TIMM8B TLR4 TMC5 TNFRSF21
TOX3 TPCN1 TRIB2 TSPAN4 TSPAN8 TSPO TTC19 TXNIP TYR TYRP1 UGCG UQCR10 USP16 VTCN1 WHRN WNT5B YES1 YPEL5 ZBTB18 ZIC1 ZNF586 ZNF91
